Organism: Homo sapiens
Source: Harmonizome dataset Carcinogenome Chemical Perturbation Carcinogenicity Signatures
Set type: small molecule perturbation
Association: gene-small molecule perturbation associations by differential expression of gene following small molecule perturbation
Measurement: gene expression by L1000 assay

Increased expression (361):
POLD4 LRP10 SNAP25 TNIP1 SQOR RGS2 SYNGAP1 TICAM1 ST6GALNAC2 MVP INPP4B DNAJB2 CHIC2 VAT1 HMGA2 AGR2 MAPK3 AAMDC RUNDC3A CCDC92 STMN2 GLRX HSPB1 ARHGEF5 DYNC1I2
TAGLN3 PTPN1 ERBB3 CHMP6 IL1B E2F2 SOX4 VGLL4 TP53BP2 RBKS LAMC2 BAG3 NMNAT2 FOSL1 DUSP4 LAMB3 IGF2BP2 CHGB TUBB6 IER2 CAP1 NSG2 SERPINE1 NDRG4 IL1A
MLLT11 TAC1 MAP7D1 WFS1 KLF15 SLC12A5 STX1A IL4R MYH9 NOS1AP MSRA RAB31 MAN2A1 ERCC1 CLTB MAPK7 PGAP6 ORMDL2 MAGED2 SEMA3B GABRG2 PARP3 SV2B VSNL1 TMEM50A
HEBP2 SYT1 SERPINB8 CAMK2N1 CDK2AP2 MBOAT2 NT5E RAB3IL1 ATP1A3 SLC6A14 CSF3 TINF2 SMTN DBN1 GCNT1 CALCOCO1 CDH15 HAGH SYN1 LRRC42 ITPKC SPSB1 SMG6 EGR1 GNAI2
TSG101 DYNLT3 WDR44 XDH ZNF185 CLCF1 KCTD14 PJA1 RELB SIL1 OPTN SNCB CNPY3 CLDN9 FSTL3 ACTL6B BCL10 GAST REPS2 HBEGF CAPN1 ITGB4 ISG15 PINK1 ATP6V0E1
GPSM3 HCN2 ZFP36 RTN4 TCP11L1 TBCA MZT2A GJB3 CLDND1 POMT2 KIF3C AIM2 MX1 RSF1 PPP2R5B ATP9A EMSY KCNIP2 SPEG GARRE1 SERPINB2 AMPD3 OSBP2 TNS4 PGLS
IRS1 GALE MICALL1 MPST SH3GLB1 LEFTY2 MYBPC3 CLIC4 GABRA1 FGF17 STIM1 PYGB RRAGC SLC8A2 ARMCX3 ZNF688 TJP1 DDR1 ARHGEF2 LMTK1 TPM1 PYCARD TNFRSF12A MAST4 ECE1
WBP1L HAND2 TRIOBP METTL9 KCNA2 PFDN1 GNG3 MAP4K4 CAPN5 KCNK1 FADD KCNH2 CAMTA2 TRIB1 IRF5 GOLGA3 DHRS1 AXIN1 WNT7A OSBPL2 F2RL1 CLNS1A GRIA2 ACTR3 ALOX5AP
INHBA FAM50A ADAM19 NRIP1 ATP4A CHMP4B PRAF2 KCTD5 LRRC8E ARHGAP24 DMTN PLAU RGL2 MAFF PPP4R1 DNMBP FBXO2 PDLIM4 EPN2 WIF1 DLGAP4 STN1 FGD6 TPM4 FRYL
SPHK1 SLC12A6 CAVIN3 CACNB2 PPP2R3A SNAP91 KCNB1 PRB2 BEST1 CSNK1E CD74 ASL CPNE6 SERPINB10 CDK5R2 LHFPL2 TMBIM1 IFI35 REM1 SLC37A1 SAMD14 IQSEC3 NPTX1 MMP14 TIMP2
KCNC1 GNAS LPP PTHLH MRAS ITGA2 HMGA1 MUC1 ACTR1A FLNB HS1BP3 SPEF1 MYO9B NEDD4L SYP PCDH1 CTAGE8 NIT1 GPR161 BMP2 KIAA0513 MELTF DENND2A NFE2L1 MACF1
PHYHIP IL22RA1 LAPTM5 ULK2 NTSR2 LRRC32 EFNB1 HOXC8 OXSR1 YPEL5 KCNQ4 NCDN SLC17A7 MICAL2 RGS11 CUEDC1 MRPL33 STX5 SOX15 TRPV4 TMEM53 PLXNA2 DUSP7 MFAP5 PRPSAP1
GOLGB1 WASF2 STAT6 IRF6 PLXNB3 ALCAM TSPAN14 WIPI1 EFL1 TM4SF20 CLTC HYI FBXW4 CDCP1 OVOL1 COX7A2L ATP6V1G2 GTPBP2 PITPNM1 SLC25A24 APLP1 CD59 CLSTN2 GABARAPL2 CNTFR
KCNK3 IL2RA PNKP PLCD1 BSN ROBO4 MINDY1 TOP6BL ITGB5 SDC4 AFF3 PCDHB11 LGI1 PKN1 BCORL1 CHRNB2 SSH3 SYTL2 GABRB3 STAP2 ZYX MSRB1 PLEKHG3 GNB3 PALLD
NAA60 CSF2 TULP1 APOD KRT6B CNTN1 EPS8L3 MYO7A IL36R ATOSB ARMCX1

Decreased expression (413):
MSMO1, HMGCS1, PSRC1, ALDOC, INSIG1, PRPF4, SH3D19, CCNA2, FDFT1, RPIA, TSC22D3, CD320, CCNB2, PSMG1, BIRC5, CYP51A1, CLPX, DBF4, SUV39H1, PPP2R3C, PLK1, SLC35F2, S100A8, OIP5, FBXO5,
SHCBP1, CDK1, KIF14, HADH, TSPAN4, SCML1, KIF18B, AURKA, CDC45, EXOSC8, CDC6, BRIX1, PCNA, SESN1, FJX1, DCK, MTHFD2, UQCR10, NEIL3, ENTR1, NUP85, NUP160, POLR2I, SOAT2, SLC38A6,
PARP2, IDI1, PRPF31, UBXN8, PAK1IP1, B4GAT1, SQLE, MOCS2, LBR, TIPIN, UXT, NUP133, PARP1, SGK1, NSDHL, KIF23, PARPBP, NCAPD3, KBTBD4, ITGAE, HAUS6, SLC1A3, SLC27A5, HMGCR, EZH2,
YEATS4, MYBL2, AURKB, NUP155, ZSCAN5A, USP1, DHCR7, ASCC3, NPL, SLC31A1, TFRC, UBR7, SPC25, SDHAF3, POLR1G, RBM48, TMX2, MAD2L1, DCXR, RFC3, NCAPD2, GEMIN2, ISOC2, ZNF184, POLE2,
TAF5, NAA16, CCNF, POLE3, RBL1, SARS2, TOP2A, MPHOSPH9, THAP11, CISD1, MTO1, SNRPF, WDR3, CYCS, SCARB1, ISG20L2, AUNIP, NDUFS3, KIF4A, FEN1, TTK, LSM5, HSD17B7, FCF1, CDCA3,
ABCB6, KIF18A, AFG2B, TIMM9, CDC7, GTPBP8, KIF11, UBE2C, NEK2, TMEM267, TMPO, STMN1, PBK, NAT10, RACGAP1, EIF3J, ZNF273, TBC1D10C, SETD6, DTWD1, RPUSD2, RFC2, KIF20A, DDX19A, MRPL19,
SLC39A1, PRMT3, TBCCD1, EXO1, ITGB3BP, TFAM, HSPA4L, TCP1, DNAAF2, S100A4, ZNF226, RBBP5, NUP43, MCM9, SCD, POLR2D, NCAPG2, UFM1, SLC29A2, PEX3, CDCA8, TSEN2, ELP5, ERCC6L, LHX6,
SF3A3, RNASE7, WASF1, BACE1, CHORDC1, P2RY13, COMMD9, SNRPA1, NOP16, KANSL2, CDK4, VDAC1, ABCE1, FKBP14, LIFR, CCP110, YKT6, FAM216A, ECT2, ATF5, HSDL2, GMNN, CENPN, DPH2, HEATR3,
ZNF761, NUDT15, PHGDH, ZNF551, LZTFL1, CCL18, CCDC28A, MCM3, DHX29, NUSAP1, PIK3C2B, TTI1, MCM7, CENPA, NASP, KIF15, NR1H2, DSCC1, LMNB1, HSD17B10, ZNF45, CDKN3, DEPDC1, GGCT, HAT1,
COL3A1, EBNA1BP2, RFC4, PDSS1, NFYB, ZNF304, CD163L1, TRIP13, PLK4, EIF4E, TYW1, DNM1, GATM, ADGRE2, SAE1, ALG3, MCM6, TEX10, NKAPD1, PRR7, ZNF559-ZNF177, TSPAN3, ORC6, DCP2, SORD,
TAF11, TRAM2, CDK5RAP1, CUTC, MRPS2, NOL8, ACAD8, ZNF571, MDN1, CEP83, ZNF227, VAV3, PSPH, PEX12, RAD51AP1, SPDL1, VCPKMT, NOLC1, PRPF39, CIAPIN1, CRY1, DDB2, TIMM10, GNL3, LIAS,
GOLGA6L9, TIMM17B, TRIM66, MPC1, INTS7, CYP39A1, MLF1, SMC4, COX16, COPS7A, CCDC59, SPAG5, MRPL12, TENT5C, SLC25A1, NR2F1, SPPL2A, LUC7L2, ACTR6, METTL2A, ANAPC10, PPT1, ASB9, PUS1, SOBP,
NOC2L, TENM4, GPATCH1, KRIT1, GEMIN4, ZWINT, RIOX1, FBL, ZNF587B, CCL19, GNPDA1, GCFC2, FASTKD3, ENOPH1, RSL1D1, ZNF146, FIRRM, LACTB2, TIMM8A, TMEM97, MRPL44, SNRPA, ZNF107, PIK3R3, SC5D,
NDUFAF7, SBNO1, DUT, WWC2, SYNJ2BP, TWNK, ATG2B, MTMR2, GINS2, FXN, SORL1, UCHL5, WDR43, TCERG1, NKRF, GCLC, RUVBL2, TSEN34, SLC25A14, TOPORS, RAD51C, CDK5RAP2, OTUD3, GLB1L2, PAQR3,
C1QBP, SKA1, MCM10, ZWILCH, EPM2AIP1, DNA2, GDF15, HSPD1, TARBP2, RAB20, PCCA, BPHL, REV3L, FBXO21, ACYP1, RFWD3, FOXRED2, CENPI, PUS3, MFAP1, ZNF180, TRIM28, LRIG1, MRM3, UBE2S,
NELFA, PIMREG, POLR2L, MIS18A, DLAT, ACAA1, IL7R, GINS1, SURF2, NIP7, AREL1, PDCD5, POLD1, MCM4, ERG28, INTS12, SEM1, DDAH1, NDC1, PCDHB16, MDH2, DLGAP5, COA1, SLBP, ZNF200,
POLR1D, THOP1, WDR73, SLC35A1, TRAPPC13, CEP43, PDLIM1, PDE4D, CHCHD7, MED6, KAT2A, TP53RK, ACLY

Set: CRCGN016_MCF10A.WT.HP_24H:D20
acronycine 33.54 um perturbation at 24 h in MCF10A.WT.HP (Carcinogenome)
